Organism: Mus musculus
Source: KEA3, kinase perturbations GEO library
Content: genes that change after a single kinase is perturbed (GEO study)

Genes (290):
Ncbp2as2 Trir 2410002F23Rik Epb41l4aos Selenoh 5730408K05Rik Aamp Abcf1 Actl6a Actn4 Actr2 Acvr2b Adrm1 Ahcy Aimp2 Ak2 Aldoa Alyref Anapc5 Ankrd10 Apoe Arf1 Arf5 Arhgdia Arpc4
Atox1 Atp5if1 Atp6v0b Atp6v0c Bax Bex1 Bola2 Bri3 Bsg Bzw2 Calm1 Ccne1 Cct4 Cct7 Cdc34 Cdc37 Cdk2ap1 Cdk4 Cdk8 Cfl1 Chchd10 Chd4 Ckb Clns1a Clpp
Clptm1 Cnn2 Commd4 Cops4 Cox5b Csnk1g2 Csrp2 Ctbp1 Dctn3 Dctpp1 Ddah2 Ddx54 Dohh Dscaml1 Dynll1 Epop Edf1 Eef2 Egln2 Ehmt2 Eif3b Eif3c Eif3d Eif3g Eif3k
Eif3l Eif4a3 Eif6 Elob Emc8 Eno1b Erv4 Exosc5 Fasn Fbl Fen1 Fkbp4 Fkbp8 Fscn1 Fth1 Galk1 Gart Gclm Gm11353 Ftl1-ps2 Rpl27a-ps4 Gng5 Gpn3 Gps1 Gpx4
Gtf2h4 H2az1 H3f3a Hint1 Hmgcs1 Hnrnpdl Hprt1 Hspa1b Hspa5 Hspa8 Hspe1 Hsph1 Igf2bp1 Igfbp3 Imp3 Impdh2 Ina Isyna1 Jpt1 Kansl2 Ldha Ldlr Lefty1 Lgals3 Lsm2
Lsm4 Lsm7 Ltb Lypla2 Maea Mat2a Mbd3 Mdm2 Mrpl12 Mrpl18 Mrpl28 Mrpl34 Mrpl4 Mrpl52 Mrps10 Mrps34 Mt1 Mt2 Ndufa11 Ndufb2 Ndufb5 Ndufb6 Ndufb8 Ndufv1 Nhp2
Nop16 Nop2 Nop53 Npm3 Nsun2 Nt5dc2 Nucleolin Pabpc4 Park7 Pcbp1 Pcna Pdap1 Pdcd5 Pfkl Pgam1 Pgk1 Phb1 Phb2 Phlda2 Phlda3 Pim3 Pkm Pmm1 Pno1 Pnp
Polr2e Polr2f Polr2l Ppan Ppm1g Ppp1cc Ppp1r14b Ppp2r5a Ppp4c Ppp6r3 Prdx6b Prmt1 Psma7 Psmb3 Psmb5 Psmb6 Psmd4 Psme3 Ptma Ptov1 Ptprf Puf60 Pycr2 Rabac1 Rack1
Raly Ran Ranbp1 Rbm38 Rbm8a Rcc2 Rnf145 Rnps1 Rpl13 Rpl13a Rpl18 Rpl28 Rpl36 Rpl6 Rpl8 Rplp1 Rps10 Rps16-ps2 Rps19 Rps4l Rps5 Rpsa-ps10 Rrp9 Ruvbl2 Samm50
Sec61a1 Sec61b Sfn Sfr1 Sgta Siva1 Slc25a4 Slc2a1 Smdt1 Smn1 Snrnp40 Snrpb Snrpc Snrpd2 Spns1 Srm Srrt Srsf2 Srsf5 Srsf9 Stip1 Tars1 Tex19.1 Thop1 Thrap3
Timm23 Tkt Tmem160 Tmem259 Tmem97 Tmsb10 Tomm40 Tpi1 Traf4 Trim25 Tuba3b Tubb5 Tubb3 Twf2 Txnl4a Txnrd1 U2af1 Uba2 Ubap2 Ubb Ube2l3 Ube2s Ube2v1 Ubxn1 Uchl1
Uck2 Uhrf1 Upp1 Uqcr11 Uqcrc1 Uqcrq Usp10 Utf1 Utp4 Vars1 Wdr43 Wdr74 Ybx3 Ythdf1 Znhit1

Set: CDK4 HETEROZYGOTIC KNOCKOUTCDK4MOUSE GSE614 SAMPLE 1291
